Gene set: LJP007 PC3 24H-INK-128-0.37
Species: Homo sapiens
Database: Enrichr library LINCS L1000 Chem Pert
Set type: genes differentially expressed after treatment with a drug or compound
Resource: https://clue.io/

Up-regulated or higher (86):
AMOTL2, AREG, ASAP2, ATP9A, BCAS1, BEX4, C3, CAMK2N1, CCN1, CCN2, CD163, CDH11, CEACAM6, CHPT1, CLCN3, COQ8A, CPB1, CRISP3, CTSK, DAB2, DDX42, DKK1, DLK1, DMAC2L, EDNRA,
EPCAM, FAP, FBLN1, FOXC1, GADD45B, GALNT7, GPNMB, GPRC5A, H1-2, HLA-E, IGF2BP2, IGF2BP3, INSR, IRS1, IRS2, ITGB5, KRT18, KRT19, LAMA3, MARCHF6, MDK, MEIS1, MGP, MIR22HG, NEAT1,
NET1, PDCD4, PDGFD, PDK4, PEG3, PHLDA1, PLCB4, PRSS23, RAPGEF2, RETREG1, RGS10, S100P, SELENOP, SEMA3C, SERPINA1, SERPINA3, SERPINA5, SERPINE1, SIK1, SLC16A6, SOX9, SQSTM1, STK10, TBX3, TIMP2,
TIMP3, TM9SF3, TMT1A, TOMM20, TPP1, TWIST1, TXNIP, VAT1, WDR45, XIST, ZFPM2

Down-regulated or lower (68):
- UGT2B28 (UDP glucuronosyltransferase family 2 member B28)
- SPRR1A (small proline rich protein 1A)
- PUF60 (poly(U) binding splicing factor 60)
- RGS4 (regulator of G protein signaling 4)
- SERPINB3 (serpin family B member 3)
- TMEM45A (transmembrane protein 45A)
- DDX3Y (DEAD-box helicase 3 Y-linked)
- MYCBP (MYC binding protein)
- FABP5 (fatty acid binding protein 5)
- IL1RN (interleukin 1 receptor antagonist)
- MCM6 (minichromosome maintenance complex component 6)
- LTF (lactotransferrin)
- TFDP1 (transcription factor Dp-1)
- SFN (stratifin)
- NRGN (neurogranin)
- RPS4Y1 (ribosomal protein S4 Y-linked 1)
- GINS2 (GINS complex subunit 2)
- PMEL (premelanosome protein)
- MELK (maternal embryonic leucine zipper kinase)
- TNFAIP8 (TNF alpha induced protein 8)
- NEFL (neurofilament light chain)
- EMX2 (empty spiracles homeobox 2)
- DTL (denticleless E3 ubiquitin protein ligase adapter)
- BBOX1 (gamma-butyrobetaine hydroxylase 1)
- POLE2 (DNA polymerase epsilon 2, accessory subunit)
- CA12 (carbonic anhydrase 12)
- CDK2AP1 (cyclin dependent kinase 2 associated protein 1)
- S100A7 (S100 calcium binding protein A7)
- ZMYM2 (zinc finger MYM-type containing 2)
- CSTA (cystatin A)
- TUBG1 (tubulin gamma 1)
- BNIP3 (BCL2 interacting protein 3)
- FLG (filaggrin)
- ANP32E (acidic nuclear phosphoprotein 32 family member E)
- COG7 (component of oligomeric golgi complex 7)
- KRT6A (keratin 6A)
- CEP15 (centrosomal protein 15)
- GBP1 (guanylate binding protein 1)
- MLANA (melan-A)
- LORICRIN (loricrin cornified envelope precursor protein)
- PARP2 (poly(ADP-ribose) polymerase 2)
- RFC2 (replication factor C subunit 2)
- KRT1 (keratin 1)
- EBP (EBP cholestenol delta-isomerase)
- KRT10 (keratin 10)
- GCA (grancalcin)
- BCHE (butyrylcholinesterase)
- ICMT (isoprenylcysteine carboxyl methyltransferase)
- TUBB3 (tubulin beta 3 class III)
- PCLAF (PCNA clamp associated factor)
- KRT16 (keratin 16)
- SPINK5 (serine peptidase inhibitor Kazal type 5)
- TYMS (thymidylate synthetase)
- CSRP2 (cysteine and glycine rich protein 2)
- PHGDH (phosphoglycerate dehydrogenase)
- ENO1 (enolase 1)
- HSPH1 (heat shock protein family H (Hsp110) member 1)
- PSAT1 (phosphoserine aminotransferase 1)
- TYR (tyrosinase)
- AUTS2 (activator of transcription and developmental regulator AUTS2)
- LOC100505650
- GPR88 (G protein-coupled receptor 88)
- S100A9 (S100 calcium binding protein A9)
- KRT14 (keratin 14)
- SRM (spermidine synthase)
- TYRP1 (tyrosinase related protein 1)
- TFF3 (trefoil factor 3)
- SPRR1B (small proline rich protein 1B)
